# ODF2

Organism: Homo sapiens
Source: Harmonizome dataset CM4AI KOLF21J CRISPRi Gene Perturbation Atlas
Set type: gene perturbation
Association: gene-gene perturbation associations by differential expression of gene A following perturbation of gene B
Measurement: gene expression by RNA-seq

outer dense fiber of sperm tails 2. The outer dense fibers are cytoskeletal structures that surround the axoneme in the middle piece and principal piece of the sperm tail. The fibers function in maintaining the elastic structure and recoil of the sperm tail as well as in protecting the tail from shear forces during epididymal transport and ejaculation. Defects in the outer dense fibers lead to abnormal sperm morphology and infertility. This gene encodes one of the major outer dense fiber proteins. Alternative splicing results in multiple transcript variants. The longer transcripts, also known as 'Cenexins', encode proteins with a C-terminal extension that are differentially targeted to somatic centrioles and thought to be crucial for the formation of microtubule organizing centers. [provided by RefSeq, Oct 2010] (NCBI Entrez Gene Database, 4957)

Increased expression (225):
CLUL1, ALDOB, NPIPA7, OR2A5, SLC46A2, SPMIP11, UTS2B, GPR37L1, SCRT2, ARGFX, UCP3, CCR9, MMP20, CFH, CABCOCO1, ISLR2, WASL-DT, AKR1B15, TNFSF4, SMIM43, CDH5, HORMAD2, SKOR1, INHBC, HTR6,
PDYN, AKR1C2, SPAM1, ENTHD1, EQTN, MS4A4A, CARD18, SCGN, AIFM3, KCNJ1, CPB1, MAGED4, OR5V1, CLEC14A, PODNL1, CYP7A1, CHRNB3, SPACA3, UBA7, LRRC10B, PAX5, LYVE1, SSMEM1, LRG1, SUSD2,
CXCL2, SFTPB, PTGER4, PRR29, TMPRSS11A, OR56B2, YIPF7, LTB4R2, GPR39, SIM1, TMPRSS6, IQCF3, SRPK3, UGT2B4, GBP2, DDC, SPATS1, EPCIP, OOSP4A, CD8B2, SERTM2, ARMH2, GARIN1A, IRF9, PPP1R2B,
GATA4, LRRN4CL, TUBA3D, GGT5, SPDYE6, FRMD7, RAET1G, MBL2, PDILT, TSSK4, ZBTB16, ITK, HPR, UGT2A1, OR2D3, CDSN, CDK5R2, IFNL1, ESR1, MIP, LIX1, NDRG1, FAM9B, CD248, TMEM132D,
PHOSPHO1, GBA3, TEX12, ZNF843, ALOX15B, CHRNA6, ZC3H11D, DDX4, POTEF, PATE1, PTPN20, KCNK9, ARHGAP20, HUS1B, KAZALD1, PCDHGA3, LMOD2, LRRIQ3, KCNN4, KCNS2, CNGB3, HCRT, CLDN34, ZCCHC12, NIPAL4,
OR56B1, TMEM86A, CPO, LPO, PPP1R27, ANXA2R, SLC36A3, EFCC1, GPRC5A, ESPNL, FOXG1, EFCAB12, MYOZ2, CD28, PADI1, TMEM86B, FCRL2, LAMP3, SHBG, ISX, FOXS1, TGM6, ZNF831, ERAP2, DKK1,
NPIPB15, BOLL, FAM186B, CALB1, PRCD, ZDHHC7, KLF8, TSACC, ZC3H13, POMGNT2, MTPN, TEX10, AZIN2, HSD11B1, EIF4E1B, KLF5, CFAP206, SPAG4, ZNF804B, FA2H, MRPL55, PLEKHJ1, B4GALT5, SCN1A, CNNM3,
TAOK3, C17orf67, BTN2A2, TBC1D17, PSMB3, SPRYD4, C9orf85, NSD2, PKP3, TRIM39, INTS7, MRPL53, PAN3, SPATA45, CCDC74B, TRMO, OR10A2, SLC2A12, DLGAP5, RCCD1, CEP83, BPGM, ST8SIA1, POLR2K, HMBOX1,
CDKAL1, CCAR2, ACO2, IL1A, CDK11B, H3-3B, HK2, RABAC1, MAP4K4, MAGEE1, RGS5, GLUD1, SNTG2, ANKZF1, DLGAP1, DBNDD2, IDS, IVD, MSRB2, ZNF322, LSM14A, TVP23C, RAB9B, UBR5, TMEM231

Decreased expression (110):
EFCAB8, SLC9B1, NPPC, SHROOM1, PGLYRP1, CHRNB2, CFAP53, LOC112694756, PRR22, GNRHR, ZNF862, ACP7, SHISA7, BRICD5, RLN1, ACTR3C, MST1, ACTG2, HTR4, CACNA1F, IL2RB, GNAT2, OVCH1, FXYD3, WAS,
MUSK, STARD6, PCDH12, PPP1R14C, TMEM225B, SPATA9, SCUBE2, PNMA8B, FLRT3, PTGR3, ATP5MGL, NAT2, CPN1, RASGRP3, CAGE1, PCDHGB4, OAZ3, SLC22A8, PCDHGA7, RANBP3L, COL5A3, ADAM32, TSEN15, IQCK, ZNF785,
IFI27, SMOC1, ARRDC2, HSF5, PROK2, NTF4, HEPHL1, MGLL, HDIP1, LGI4, CDK13, UROD, MYRIP, ATAT1, SGTA, UBXN7, CD247, NECAB3, VPS36, RBMXL1, AP1B1, EEA1, NNAT, TTC31, ACCS,
DCAF12, ZBTB7C, PDE2A, GLRX5, SEMA4F, MYT1L, H4C13, INPP1, TRPC3, RGS12, PPFIBP1, HAPSTR1, IFT25, SNRNP40, TMEM272, BEST1, CLIP1, MARK2, GABRB2, ACTL6B, RIPOR2, ESRRG, SESN3, EIPR1, CPNE2,
PLXND1, SH2D4A, PIK3C2B, PPM1D, ASTE1, HSPH1, GOLGA8B, TOX3, MARK4, MPST
